Organism: Homo sapiens
Source: Harmonizome dataset LINCS L1000 CMAP Signatures of Differentially Expressed Genes for Small Molecules
Set type: small molecule perturbation
Association: gene-small molecule associations by differential expression of gene following small molecule perturbation
Measurement: gene expression by L1000 assay

Increased expression (69):
1060P11.3, A2M, AARS1, ABCB1, ACKR3, ALAS1, ASNS, BTG3, CALD1, CCND2, CD36, CDKN1A, COL3A1, CRIP1, CRYAB, CXADR, DDIT4, DUSP8, EIF5A, ENO2, ERV3-2, FGFR1, FHL1, GARS1, GDPD5,
HBB, HILPDA, HLA-B, HLA-C, HLA-F, HLA-G, IFI27, IFITM1, IFITM2, IGFBP7, IGL, IKBKB, IQGAP1, JUN, KLF6, KRT16, MARS1, MCAM, MFAP5, MXI1, MXRA5, MYBL2, MYO6, P4HA2, P4HTM,
PDE8B, PHGDH, PLPBP, PLTP, PPARD, RAB11FIP1, RHOQ, RTN3, S100A4, SAT1, SCGB1D2, SEL1L3, SFN, SLC16A1, SLC2A3, SLC6A8, SPARC, SYBU, ZSCAN18

Decreased expression (108):
ADRB2, ALDH1A3, AMDHD2, ASF1A, ASPM, AURKA, BEX3, BUB1, C6orf120, CAMK2N1, CCN2, CCNA2, CCNB2, CD8A, CDC25B, CDCA3, CDK1, CDKN3, CENPA, CENPE, CENPF, CENPN, CEP55, CEP70, CHST2,
CIRBP, COL6A3, CST1, CTSH, CXCL12, CYCS, DBF4, DKK1, DLGAP5, EFEMP1, ETV1, FXYD2, G0S2, GALE, GNG11, GULP1, HMGB2, HMMR, HNMT, HPGD, IDH2, ITGB5, JADE2, KIF14, KIF20A,
KLRK1, KYNU, LAMA3, LYPD1, MAN1A1, MAP4K4, MARCKS, MARCKSL1, MLPH, MPC1, MTSS1, NEK2, NIPSNAP1, NKX3-1, NR2F1, NR2F2, NRN1, NT5E, NTS, NUSAP1, ODC1, PBK, PCDH9, PCM1, PEG10,
PHLDA1, PIGP, PIMREG, PLK1, PPIE, PRC1, PRKCA, PSIP1, PSRC1, PTTG1, RHOBTB3, RIN2, SEPTIN6, SERPINE1, SKAP2, SKIC8, SMC4, SNAI2, SOBP, SPC25, SPDL1, SUCLG2, TARP, TFPI, THBS1,
TOP2A, TRIB2, TSPAN8, TSPYL5, UBE2C, UBE2S, WTAP, ZIC1

Gene set: BRD-K04546108_JAK3 Inhibitor VI_PC3_24.0_h_10.0_um
